Lapatinib ditosylate_NCI-H661
Homo sapiens, Harmonizome dataset Tahoe Therapeutics Tahoe 100M Perturbation Atlas

Lapatinib ditosylate perturbation in NCI-H661 cell line (Tahoe Therapeutics)

Set type: drug perturbation
Association: gene-drug perturbation associations by differential expression of gene following drug perturbation
Measurement: gene expression by RNA-seq

Increased expression (100):
- RALGAPA1 (Ral GTPase activating protein catalytic subunit alpha 1)
- RPS12 (ribosomal protein S12)
- GAPDH (glyceraldehyde-3-phosphate dehydrogenase)
- RPL35A (ribosomal protein L35a)
- PHIP (PHIP subunit of CUL4-Ring ligase complex)
- PARD3B (par-3 family cell polarity regulator beta)
- RAPGEF2 (Rap guanine nucleotide exchange factor 2)
- WSB1 (WD repeat and SOCS box containing 1)
- RPS8 (ribosomal protein S8)
- LRRC4C (leucine rich repeat containing 4C)
- PRTG (protogenin)
- RPS3 (ribosomal protein S3)
- BPTF (bromodomain PHD finger transcription factor)
- RPL37A (ribosomal protein L37a)
- ATXN2 (ataxin 2)
- EEF1G (eukaryotic translation elongation factor 1 gamma)
- RPS16 (ribosomal protein S16)
- TPT1 (tumor protein, translationally-controlled 1)
- ARID1B (AT-rich interaction domain 1B)
- ISG15 (ISG15 ubiquitin like modifier)
- NCAM2 (neural cell adhesion molecule 2)
- CAMTA1 (calmodulin binding transcription activator 1)
- RPL37 (ribosomal protein L37)
- HIVEP2 (HIVEP zinc finger 2)
- SBF2 (SET binding factor 2)
- RACK1 (receptor for activated C kinase 1)
- RPS25 (ribosomal protein S25)
- HYCC1 (hyccin PI4KA lipid kinase complex subunit 1)
- RPS6 (ribosomal protein S6)
- SREBF2 (sterol regulatory element binding transcription factor 2)
- BNIP3 (BCL2 interacting protein 3)
- APLP2 (amyloid beta precursor like protein 2)
- MCL1 (MCL1 apoptosis regulator, BCL2 family member)
- B2M (beta-2-microglobulin)
- COL1A2 (collagen type I alpha 2 chain)
- NEBL (nebulette)
- NCOR2 (nuclear receptor corepressor 2)
- MRPS6 (mitochondrial ribosomal protein S6)
- RPL26 (ribosomal protein L26)
- MDK (midkine)
- GSE1 (Gse1 coiled-coil protein)
- WWOX (WW domain containing oxidoreductase)
- DYRK1A (dual specificity tyrosine phosphorylation regulated kinase 1A)
- BMPR1A (bone morphogenetic protein receptor type 1A)
- RPL23 (ribosomal protein L23)
- TMSB10 (thymosin beta 10)
- FTL (ferritin light chain)
- RPS23 (ribosomal protein S23)
- CHD1 (chromodomain helicase DNA binding protein 1)
- CDH10 (cadherin 10)
- RPS13 (ribosomal protein S13)
- CTNNA2 (catenin alpha 2)
- ITGAV (integrin subunit alpha V)
- ARID1A (AT-rich interaction domain 1A)
- ABCA1 (ATP binding cassette subfamily A member 1)
- SQSTM1 (sequestosome 1)
- GARRE1 (granule associated Rac and RHOG effector 1)
- VPS13B (vacuolar protein sorting 13 homolog B)
- SCD (stearoyl-CoA desaturase)
- SOS1 (SOS Ras/Rac guanine nucleotide exchange factor 1)
- DSCAM (DS cell adhesion molecule)
- PGAP1 (post-GPI attachment to proteins inositol deacylase 1)
- RPL13A (ribosomal protein L13a)
- AKAP13 (A-kinase anchoring protein 13)
- PRKD1 (protein kinase D1)
- ANKRD33B (ankyrin repeat domain 33B)
- PDE3A (phosphodiesterase 3A)
- TTC28 (tetratricopeptide repeat domain 28)
- RPL15 (ribosomal protein L15)
- SMURF2 (SMAD specific E3 ubiquitin protein ligase 2)
- IGF2BP2 (insulin like growth factor 2 mRNA binding protein 2)
- KMT2C (lysine methyltransferase 2C)
- RPL36A (ribosomal protein L36a)
- ARL15 (ARF like GTPase 15)
- DDAH1 (dimethylarginine dimethylaminohydrolase 1)
- RPS17 (ribosomal protein S17)
- MBD5 (methyl-CpG binding domain protein 5)
- SERF2 (small EDRK-rich factor 2)
- TRAK1 (trafficking kinesin protein 1)
- RPS29 (ribosomal protein S29)
- EP300 (EP300 lysine acetyltransferase)
- NIPBL (NIPBL cohesin loading factor)
- CCNY (cyclin Y)
- P4HA1 (prolyl 4-hydroxylase subunit alpha 1)
- RPL9 (ribosomal protein L9)
- RPL11 (ribosomal protein L11)
- MAP4K4 (mitogen-activated protein kinase kinase kinase kinase 4)
- BRD2 (bromodomain containing 2)
- RPL5 (ribosomal protein L5)
- RPL28 (ribosomal protein L28)
- RPS6KC1 (ribosomal protein S6 kinase C1)
- TRERF1 (transcriptional regulating factor 1)
- ASAP1 (ArfGAP with SH3 domain, ankyrin repeat and PH domain 1)
- GALNTL6 (polypeptide N-acetylgalactosaminyltransferase like 6)
- HIBCH (3-hydroxyisobutyryl-CoA hydrolase)
- RPL31 (ribosomal protein L31)
- DENND4A (DENN domain containing 4A)
- NHSL1 (NHS like 1)
- ARID4B (AT-rich interaction domain 4B)
- BRD4 (bromodomain containing 4)

Decreased expression (100):
HSPD1, HSP90AB1, HNRNPA2B1, HSP90AA1, TMSB4X, GPC3, THBS1, PEG10, HMGB2, MKI67, TOP2A, ACTG1, EMP1, CADM2, DST, PRKDC, ITGB1, AHNAK, NRG1, MATR3, NPAS3, POTEF, CENPF, ZNF385D, YWHAE,
ZNF292, SLC38A2, FAM171B, CALM2, HMGB1, SFRP4, YWHAZ, TPX2, ARL6IP1, VIM, ANXA2, SRP72, CDH6, PDE4D, CCT6A, CDK6, ZFR, ALDH1A1, ADGRL2, KIF5B, EIF4G1, MAP4, SPAG9, EIF3A, OLA1,
MTF2, CBX3, USP14, SORBS2, FIP1L1, SEMA3D, BTBD3, SERINC1, ACTN4, PRPF8, CDC50A, PDGFC, LRPPRC, HELZ, ACTR2, TXNRD1, RBM39, HSPA5, YBX1, SEPTIN7, SEMA3E, GNB1, LMAN1, CAVIN1, HNRNPL,
HNRNPU, EIF4G2, STAG2, MYL12B, DEK, CSE1L, TMEM64, PALLD, FBL, GLO1, DNAJC1, VGLL3, NPM1, HMCN1, CCT4, ECT2, BAZ1B, SHROOM3, BAZ1A, EVI5, AK1, CKAP5, NOLC1, COL11A1, RPLP1
